# Emtricitabine

Organism: Homo sapiens
Source: Enrichr library LINCS L1000 Chem Pert Consensus Sigs
Set type: genes differentially expressed after treatment with a drug or compound
Resource: https://maayanlab.cloud/sigcom-lincs/#/Download

Up-regulated or higher (247):
AASDHPPT, ACADM, ACAT1, ACAT2, ACSL4, ADGRL2, ADH1B, ADH1C, AFM, ALG5, ANGPTL3, AOC1, AP5M1, ARG1, ARID4A, ARMCX1, ASPN, ASS1, ATP7B, BAD, BCHE, BGN, C6, C7, CALD1,
CCL19, CCN2, CCNB1, CD200, CD58, CDO1, CFH, CFHR2, CFI, CGRRF1, CHI3L1, CILP, CKAP2, CKS2, CLIC5, CLINT1, COL14A1, COL3A1, COLEC11, COMMD8, COMP, COX7B, CRABP1, CRYZ, CTSD,
CTSK, CXCL14, CXCL2, CYP1B1, CYP3A5, CYP4B1, CYTL1, DCK, DCN, DMD, DNA2, DNAJA3, DNAJB9, DNM1L, DOK5, DPYS, DPYSL2, DUSP11, E2F3, EAPP, ECM2, EEF1E1, ENY2, ETNK1, EXT1,
F2RL1, FABP1, FABP4, FABP5, FBXL12, FGL1, FLRT3, FMO3, FRZB, FXYD3, GAS1, GATA6, GC, GEM, GGH, GLRX2, GNAI1, GPER1, GPX2, GPX7, GSPT2, GUCY1A1, HAL, HAPLN1, HAUS3,
HMGB3, HPGD, HSD17B11, HSD17B12, HSD17B2, ID4, IFI27, IFI6, IFIT5, IGF1, IL17RB, INHBA, ISLR, JCHAIN, KCTD9, KLF10, KRT23, LAMP5, LGALS3BP, LGALS4, LMO2, LPL, LRRC17, LSM1, LSM5,
LUM, LYPLA1, LYZ, MAB21L2, MATN2, MECOM, MFAP3L, MFAP5, MGAT2, MINPP1, MME, MMP9, MNAT1, MRPL13, MRPL15, MRPL34, MSLN, MT1E, MT1F, MT1G, MT1H, MT1X, NAT1, NFATC3, NNMT,
NOTCH1, NPY1R, NSG1, NUSAP1, OGN, PAK1IP1, PCK1, PCLAF, PCNA, PCOLCE2, PCP4, PDLIM2, PFDN4, PHTF2, PKP2, PLA2G2A, PLEKHM1, PLIN2, PLN, PLOD2, PLPBP, PLSCR4, POLE2, PON1, POSTN,
PPP1R13B, PSMA3, PTGIS, PTK2B, PTS, PYROXD1, RAD51AP1, RAPGEF5, RARRES2, RDH14, RECK, RECQL, RFTN1, RGS4, RIDA, RNF138, RPN1, RRS1, RTN2, RUFY3, S100A4, SCAF4, SCG5, SCGB2A1, SCRG1,
SDC1, SEPHS2, SGCE, SGK1, SLC20A1, SLC26A2, SLC30A1, SNAI2, SPINK1, SPP1, SPRY2, SQOR, SRGN, SRPK1, STK17A, SUGCT, TDO2, TEX30, TFF3, THAP12, THBS2, TIMM22, TIMM9, TIMP3, TM4SF4,
TMED5, TMEM176A, TMEM176B, TMEM70, TMT1A, TNFAIP8, TOX, TRAPPC3, TRIM22, TSPAN8, TXNDC9, TYMS, UCHL3, UCP2, UGCG, VCAM1, VPS13A, WASL, WSB1, ZBTB10, ZBTB20, ZWINT

Down-regulated or lower (248):
ABCC3, ACTA1, ACTB, ACTC1, ADA2, ADAM28, ADGRE1, AFP, AHCYL1, AKR7A2, ALDH1A1, AP1S2, AP2M1, APLP2, APOBEC3B, AQP4, ARHGAP17, ASPH, ATP5F1B, ATP6AP1, AUTS2, BCLAF1, BLVRB, BSG, CAMK2N1,
CAPG, CAPNS1, CAPZB, CCL4, CCR7, CD14, CD40, CD83, CD99, CDKN1A, CFD, CNPY3, COG7, COL4A5, COL4A6, COL7A1, COMT, COPA, CPD, CPPED1, CS, CSF2RA, CSGALNACT1, CST3, CST6,
CST7, CTSZ, CX3CR1, CYB5R3, CYP24A1, DGKD, DIRAS3, DLK1, DNAJB2, DNASE2, DRC9, E2F2, EIF2S3, EIF3D, EIF4B, EIF4H, EIF5A, EMX2, EPHX1, ERBB4, ERGIC3, ETFB, F3, FABP7, FCER2,
FOSL2, G6PD, GALNT7, GASK1B, GDE1, GIMAP5, GLUL, GNAS, GOLGB1, GPC3, GPR18, GPRC5B, GSDME, GZMB, GZMH, HAT1, HLA-DQA1, HSP90AB1, HSPA8, HUWE1, IDO1, IFITM3, IFT122, IGSF1, IL2RB,
IMPDH2, IRS2, KCNJ2, KRT13, KRT18, KRT19, KRT6A, KRT7, KRT81, KYNU, LASP1, LDLRAP1, LILRB4, LIMCH1, LITAF, LTA4H, LTF, LY6D, LYST, MAL, MAP3K5, MAP7, MBOAT7, MOCOS, MPP1,
MYH9, MYO5A, MYO6, NBL1, NCOR2, NFKB1, NIPSNAP1, NPC2, NQO1, NRN1, NTRK2, NTS, OLR1, OS9, P3H2, PADI2, PAK4, PAN2, PAX6, PBX1, PCBP2, PDK4, PEA15, PEG3, PFKL,
PGAP3, PGD, PHACTR4, PI3, PITX1, PKIG, PKM, PLAC8, PLXNB2, PMP22, POLD4, POLDIP3, POLR2E, POR, PRAME, PRDX1, PRF1, PRKCH, PRSS21, PSAP, RALB, RANBP1, RASSF2, RELB, RFC2,
RHOBTB3, RNASE6, RNF10, RNF167, RPN2, RPS4Y1, RPS5, RRP12, RSL1D1, RUNX3, RUVBL2, S100A10, S100A2, S100A7, S100A9, SAT1, SELL, SERPINB1, SERPINB6, SERPINI1, SET, SHTN1, SIRT3, SLC1A3, SLC22A4,
SLC25A1, SLC2A3, SLC7A11, SLC7A5, SLC7A7, SMARCA1, SMOX, SNAP25, SPRR2B, SPRR3, SRC, STARD3, STC1, STXBP2, TFAP2A, TGFB1, TGFBI, TGFBR3, TGM2, TKTL1, TLR4, TLR7, TM4SF1, TMPRSS11E, TNFAIP3,
TNFSF10, TNIK, TNNC1, TPCN1, TPM4, TREM1, TRIM16, TRIM28, TSC22D1, TSPAN4, TTC3, TTN, TUBB, TULP4, UBL3, UBXN7, UFC1, USP11, VWF, WASF2, XCL1, YBX3, ZNF331
